Organism: Homo sapiens
Source: Harmonizome dataset LINCS L1000 CMAP CRISPR Knockout Consensus Signatures
Set type: gene perturbation
Association: gene-gene associations by differential expression of gene A following perturbation of gene B
Measurement: gene expression by L1000 assay

Increased expression (247):
CXCL14, KRT14, KRT6A, SPRR1B, S100A2, KRT6B, C1QA, TRIM29, KRT16, CNTN1, SFN, ABLIM1, AKR1B10, SERPINB5, ANXA3, YTHDF1, ITGA6, IGFBP5, PHACTR2, ABCB6, CHIC2, ZNF91, DKK1, FBN2, KRT17,
CXCL9, KLF5, KRT5, C1QB, DYNLL1, BMP2, SPRR1A, DNAJA3, SOX9, EFNB2, HSPA4L, PERP, AZU1, RGCC, HSPB8, OSBPL10, ALDH1A1, PLCB3, EZR, ACKR3, CRYAB, PEG3, CD163, PEG10, NFATC3,
SIK1, IL32, ELANE, CNN3, CEACAM6, TP63, NBPF10, MTCL1, LGALS13, CCN2, DYNC1LI2, TM4SF1, GBP1, CTSG, FLRT3, AKAP8, SLC16A1, EPHA2, FGFBP1, PLK2, SELENOP, NAA15, TIMM22, FABP4, AKAP12,
NAV2, ACTC1, MAF, TTN, SOD2, EIF4G1, GATAD2A, PMP22, PDZD2, MARCHF3, DSC2, ITGB4, TAGLN, DSG3, NEAT1, SLC35D1, ZNF512B, CITED2, TBX3, DENND5A, ARL4A, MBNL2, MIR22HG, TNPO2, MAP7,
NTRK2, FCER1G, CD14, BST2, SERPINB2, RNASE1, ELL2, MS4A4A, RIN2, VSIG4, S100A9, KRT23, TYROBP, AHCYL1, H2BC5, CSF2RB, HBEGF, S100P, SPINK4, SLC2A1, LYPD3, ACTA1, ALDH3A2, TLK2, CCL13,
CXCL10, MGP, IL18, XAF1, FILIP1L, MSRA, CD55, LIPG, ANXA5, BLVRB, CHST2, CXCL13, CKM, ST6GALNAC5, PTP4A1, PRTN3, SLN, FOXO1, MAN2A1, ZBTB43, JMJD6, CXCL11, CTSL, TNNC1, PCK1,
TPSAB1, CTSC, CCDC86, BBOX1, ASXL2, VWF, GNA11, CLTB, CDK11A, NIP7, S100A11, SLC27A2, GPX3, CPSF4, IRS2, KAZN, TXLNA, LY6D, GBP2, UFM1, TGFA, MT1X, GPX2, ESF1, S100A4,
PAX6, CST3, A2M, SPRY2, SLC7A11, SAMD4A, PRG2, PRDX2, PER3, ADORA2B, ZNF160, PKP1, CELF2, CYBB, F13A1, RHOBTB3, MMP12, SETD6, MAU2, FNDC3B, MYL1, MED1, ARAP2, ADM, NCF2,
DNAJB6, PLA2G2A, H2BC9, SCGB2A2, REXO2, FTH1, SPARCL1, CXCR4, S100A8, ANK2, GLS, LGALS1, LCP2, CHRNA1, TNNI2, CCNA2, C1orf56, BRD4, AQP3, NES, LCP1, TNNC2, ZMAT3, CRIM1, PCDH9,
AQP1, SPRR2B, BRD2, RAB8A, AP3D1, CES1, TRIM22, GCLC, GCLM, SPATS2L, IRF9, METTL8, MS4A6A, TENT5A, TIMP3, MSL2, JUND, DDA1, KRT7, GLUL, IL1RN, WEE1

Decreased expression (249):
ADD3, STEAP1, TFPI2, THBS2, NID2, PLK1, QPCT, DNTT, SLC1A1, CYP1B1, HOXB7, EHHADH, COL6A2, ADAMTS1, COL6A1, WFDC2, ATF5, GRB14, SPINK1, RAB13, BPHL, ADCY1, VCAN, SPON2, XYLT1,
SPOCK1, RGS10, HMMR, PWP1, SORL1, FABP6, CEP57, MYRF, LAMB1, IDH2, RNF144A, DUSP6, GNPTAB, PLCB1, LTBP2, TM4SF4, GALNT14, CDK1, SCG5, PROM1, XPNPEP1, TARBP1, CRYM, CHAC1, SPON1,
SNAP25, MNS1, CTBP2, FGB, BCHE, SERINC5, LMO2, ELF3, SNX7, CXCL5, PRAME, CLMN, CFH, C2CD5, SPARC, SEZ6L2, INHBA, APOBEC3B, SELENBP1, PDZRN3, IPO13, UBE2C, PXMP2, COL9A3, NETO2,
TWF1, MFAP2, IL1R1, CD200, C1QTNF3, GMDS, MCUR1, LAT2, THBS3, P3H4, PPP1R3C, CXCL12, PCOLCE, SRPX, NUSAP1, CHEK2, COL10A1, MAP2K6, WNT5A, ELK3, LUM, MGMT, CRYZ, COL1A2, JCHAIN,
TMPO, RAPGEF5, ADGRG2, ETNK1, LDB2, MLF1, FXYD2, C1orf54, ST14, NDN, SPC25, RAD51AP1, CRIP2, MIPEP, BCAT1, OVGP1, SCGB1A1, PARPBP, CEMIP, PITPNC1, GSPT2, BGN, ZFYVE16, CCNE2, L1CAM,
NVL, C6, TNFAIP3, NUDT9, FAR2, SIRT5, SIGIRR, CLEC11A, DEFB1, SLC3A1, CUX2, ADH1B, ZMYM2, BRCA1, GPNMB, ADA, RAB33A, HAL, ADAM12, HABP2, TUBA1A, CPS1, NRGN, LZTFL1, EVI2A,
LSP1, CPB2, PECR, KIF11, MAL, DEPTOR, ALDH2, ADO, EGR3, PLEKHA5, CP, NELL2, PPP1R1A, PBK, GJB1, ACVR1B, CEBPA, PRDX3, INA, MYBL1, PHGDH, IFT81, STC1, RPS4Y1, ENPP2,
TMSB15A, TMEM243, HOXB6, FMO3, CFB, EIF5A, PON1, MSH2, PRIM1, TDO2, TOP2A, DCT, PF4, SMARCA1, COL5A2, SMAGP, HOXC6, OLFML3, BAX, APCS, TM9SF3, BCLAF1, LTA4H, NUDT11, TPM2,
DEGS1, MECOM, TP53BP1, CSTB, OSBPL8, ZMYM3, RAMP1, ARPC1B, SRD5A1, CEL, RNF130, SLIT1, STEAP1B, RAD54B, SPINK2, POLE2, BIRC5, LRRC15, VWA1, RIPK4, F12, NUDT1, TFRC, TCTA, SPAG6,
GPR137B, APMAP, ACOX2, ACP3, CPT1A, VKORC1, AMACR, DIO1, THOC5, FKBP11, SYT1, RAP1GAP2, AQP9, BNC2, CCL5, ALCAM, FA2H, UNG, FBXO5, MRE11, LCMT1, CTSK, LBR, ADRA2A

Gene list: MDM2
MDM2 proto-oncogene, E3 ubiquitin protein ligase. This gene encodes a nuclear-localized E3 ubiquitin ligase. The encoded protein can promote tumor formation by targeting tumor suppressor proteins, such as p53, for proteasomal degradation. This gene is itself transcriptionally-regulated by p53. Overexpression or amplification of this locus is detected in a variety of different cancers. There is a pseudogene for this gene on chromosome 2. Alternative splicing results in a multitude of transcript variants, many of which may be expressed only in tumor cells. [provided by RefSeq, Jun 2013] (NCBI Entrez Gene Database, 4193)
Link: https://ncbi.nlm.nih.gov/gene/4193
